PINK1 KO MOUSE GSE60413 SAMPLE 2269
Mus musculus, KEA3, kinase perturbations GEO library

Content: genes that change after a single kinase is perturbed (GEO study)

Genes (256):
1700016D18Rik, 1810013D15Rik, 2200002J24Rik, 2210408I21Rik, 2610021A01Rik, 2900001G08Rik, 2900076A07Rik, 3000002C10Rik, 3110001I22RIK, 4833413E03Rik, Fads2b, 4921524J17Rik, 4921528I07Rik, 4930432N10Rik, 4930455C13Rik, 4930473A02Rik, 4930519D14Rik, 4930562F07Rik, 4931407E12Rik, 5330406M23Rik, 5730414N17Rik, Teddm2, 6030422H21Rik, 6030487A22Rik, 6720468P15Rik,
Depp1, 9430078K24Rik, 9530056K15Rik, A130001G05Rik, Abcg8, Ackr3, Ackr5, Adm, Agrp, AI043046, AI256396, AI464196, Ajuba, Alas2, Anxa9, Aoc1, Ap1s3, Apold1, Arid5a, Armcx2, Arrdc3, Arsi, Atf3, Avp, B230337E12Rik,
Bambi, BC021614, BC028454, Bpifb2, Brs3, C030013G03Rik, C030015A19Rik, C030023E24Rik, C130075A20Rik, C230006B20, C230066G23Rik, C77097, Casp8ap2, Ccar2, Ccdc117, Ccdc126, Cck, Ccl27b, Ccn2, Ccne2, Cdkn2aip, Cebpd, Ch25h, Clec2d, Clk4,
Clta, Cmklr2, Coch, Cox6a2, Cox8c, Coxfa4, Cplx3, Crh, Crym, Ctla2a, Cttnbp2, Cyp2c38, Cypt3, D18Ertd289e, Ddit4, Defa-rs10, Dlx2, Dlx5, Dner, Dram1, Dusp1, Dusp6, Efemp1, Egr1, Egr3,
Elovl2, Endou, Enpep, Eppin, Etnppl, F3, Fam43a, Fat4, Fezf2, Fos, Fosl2, Fut4-ps1, Gal, Gal3st2, Gapdhs, Gbx2, Gckr, Gem, Spata31f1b, Ccl27al, Catspere2, GM19420, GM19491, Gm19619, Gm2606,
Rmst, Gm3893, Gm6756, Gm7367, Gm3892, Gm8203, Gpr151, Gpr50, Gt(ROSA)26Sor, H2-T3, Hbb-b2, Hcrt, H3c15, Homer1, Hspa1a, Hspa1b, Hspb1, Htr5b, Igflr1, Ins1, Ints1, Isl1, Kdm1b, Kirrel1, Klf15,
Klra21, Kprp, Krt17, Krt80, Krtap12-1, Lcn2, Lgalsl, LOC100504707, LOC100504898, LOC100505062, Lrg1, Lrig2, Lsm5, Mat2a, Mbtps2, Mctp2, Tmt1a2, Mex3b, Minpp1, Mir682, Mreg, Ms4a3, Mt1, Mt2, Muc5ac,
Naip6, Nfkbia, Nmu, Nr4a1, Nr4a3, Nwd1, Nxt2, Obscn, Otx2os1, Oxt, Paqr3, Pcdhb9, Pde5a, Pdk4, Pdp1, Per1, Pink1, Plac8, Pmaip1, Pmch, Pnpla1, Polr3e, Pomc, Pop4, Popdc3,
Ppef2, Ppnr, Prkcd, Ptpn3, Rab38, Rab39a, Ramp3, Rasd1, Rasl11a, Rbm3, Rel, Rrad, Rrp8, Samd12, Sap30, Serpina1b, Serpinb6e, Sgk1, Sirt1, Slc16a12, Slc22a1, Slc22a4, Slc25a31, Slc38a5, Slc6a20a,
Slitrk6, Snx17, Srms, Srsf12, Sult1a1, Syap1, Tac2, Taf4, Tafa4, Tbrg3, Tchh, Tff1, Tmem45a, Tnfaip6, Tnfrsf25, Tnnt1, Trim13, Tspan12, Ttr, Tubb1, Tvp23b, Vwf, Wnt2b, Wsb1, Xlr4c,
Yipf7, Zcchc10, Zic1, Zic4, Zfp9, Zzz3
